Organism: Homo sapiens
Source: Harmonizome dataset NIBR DRUG-seq U2OS MoA Box Gene Expression Profiles
Set type: drug perturbation
Association: gene-drug perturbation associations by differential expression of gene following drug perturbation
Measurement: gene expression by RNA-seq

Increased expression (5):
- RPLP1 (ribosomal protein lateral stalk subunit P1)
- RRP9 (ribosomal RNA processing 9, U3 small nucleolar RNA binding protein)
- UQCR10 (ubiquinol-cytochrome c reductase, complex III subunit X)
- RPS21 (ribosomal protein S21)
- NT5DC2 (5'-nucleotidase domain containing 2)

Decreased expression (6):
RPL11 MYL6 ATN1 RBFA EWSR1 CORO1C

Gene set: BB-04-TN61_1uM
Dose=1uM, Cloperastine (Novartis, 2805)
Link: https://pubchem.ncbi.nlm.nih.gov/compound/2805
